Set: Piroxicam_CHP-212
Species: Homo sapiens
Database: Harmonizome dataset Tahoe Therapeutics Tahoe 100M Perturbation Atlas
Description: Piroxicam perturbation in CHP-212 cell line (Tahoe Therapeutics)
Set type: drug perturbation
Association: gene-drug perturbation associations by differential expression of gene following drug perturbation
Measurement: gene expression by RNA-seq

Increased expression (100):
- IGF2 (insulin like growth factor 2)
- AKAP12 (A-kinase anchoring protein 12)
- VEGFA (vascular endothelial growth factor A)
- EEF2 (eukaryotic translation elongation factor 2)
- SEPTIN9 (septin 9)
- PLAT (plasminogen activator, tissue type)
- EEF1A1 (eukaryotic translation elongation factor 1 alpha 1)
- NFAT5 (nuclear factor of activated T cells 5)
- GPC5 (glypican 5)
- SLC6A6 (solute carrier family 6 member 6)
- NCOR2 (nuclear receptor corepressor 2)
- ITPRID2 (ITPR interacting domain containing 2)
- PRRC2C (proline rich coiled-coil 2C)
- SMAD3 (SMAD family member 3)
- GOLGA4 (golgin A4)
- ARHGAP9 (Rho GTPase activating protein 9)
- NDRG1 (N-myc downstream regulated 1)
- SSH1 (slingshot protein phosphatase 1)
- ZMIZ1 (zinc finger MIZ-type containing 1)
- HNRNPDL (heterogeneous nuclear ribonucleoprotein D like)
- EIF3A (eukaryotic translation initiation factor 3 subunit A)
- SREBF2 (sterol regulatory element binding transcription factor 2)
- WDR45B (WD repeat domain 45B)
- SH3RF1 (SH3 domain containing ring finger 1)
- ITGB1 (integrin subunit beta 1)
- DNMBP (dynamin binding protein)
- COL18A1 (collagen type XVIII alpha 1 chain)
- HSPA8 (heat shock protein family A (Hsp70) member 8)
- USP36 (ubiquitin specific peptidase 36)
- MYH9 (myosin heavy chain 9)
- EIF4B (eukaryotic translation initiation factor 4B)
- ZFP36L1 (ZFP36 like 1 zinc finger CCCH-type)
- SSBP3 (single stranded DNA binding protein 3)
- YTHDC1 (YTH N6-methyladenosine RNA binding protein C1)
- MATR3 (matrin 3)
- MIDEAS (mitotic deacetylase associated SANT domain protein)
- MAP3K1 (mitogen-activated protein kinase kinase kinase 1)
- UBA6 (ubiquitin like modifier activating enzyme 6)
- ARRDC3 (arrestin domain containing 3)
- FNBP1 (formin binding protein 1)
- MYCN (MYCN proto-oncogene, bHLH transcription factor)
- IGFBP3 (insulin like growth factor binding protein 3)
- NFE2L1 (NFE2 like bZIP transcription factor 1)
- FAM13A (family with sequence similarity 13 member A)
- LPIN1 (lipin 1)
- PRPF3 (pre-mRNA processing factor 3)
- BNIP3 (BCL2 interacting protein 3)
- DDIT4 (DNA damage inducible transcript 4)
- RARA (retinoic acid receptor alpha)
- HSP90AB1 (heat shock protein 90 alpha family class B member 1)
- APP (amyloid beta precursor protein)
- HDAC5 (histone deacetylase 5)
- CASC3 (CASC3 exon junction complex subunit)
- POFUT4 (protein O-fucosyltransferase 4)
- KIRREL1 (kirre like nephrin family adhesion molecule 1)
- PPFIBP1 (PPFIB scaffold protein 1)
- ZNF146 (zinc finger protein 146)
- BNIP3L (BCL2 interacting protein 3 like)
- SHB (SH2 domain containing adaptor protein B)
- ARHGDIA (Rho GDP dissociation inhibitor alpha)
- SLC25A37 (solute carrier family 25 member 37)
- SFTPA2 (surfactant protein A2)
- RPL37A (ribosomal protein L37a)
- AHCTF1 (AT-hook containing transcription factor 1)
- CDC27 (cell division cycle 27)
- SLC16A3 (solute carrier family 16 member 3)
- SLCO4A1 (solute carrier organic anion transporter family member 4A1)
- IGF2BP2 (insulin like growth factor 2 mRNA binding protein 2)
- ZFC3H1 (zinc finger C3H1-type containing)
- AFDN (afadin, adherens junction formation factor)
- WDR43 (WD repeat domain 43)
- PJA2 (praja ring finger ubiquitin ligase 2)
- ELP2 (elongator acetyltransferase complex subunit 2)
- MEF2A (myocyte enhancer factor 2A)
- ZFP36 (ZFP36 zinc finger CCCH-type)
- HILPDA (hypoxia inducible lipid droplet associated)
- ZCCHC7 (zinc finger CCHC-type containing 7)
- MMP2 (matrix metallopeptidase 2)
- PHC2 (polyhomeotic homolog 2)
- PIBF1 (progesterone immunomodulatory binding factor 1)
- ANGPTL4 (angiopoietin like 4)
- MEF2D (myocyte enhancer factor 2D)
- PRRC2B (proline rich coiled-coil 2B)
- SOX9 (SRY-box transcription factor 9)
- SET (SET nuclear proto-oncogene)
- SYNCRIP (synaptotagmin binding cytoplasmic RNA interacting protein)
- CTSB (cathepsin B)
- OGA (O-GlcNAcase)
- SMG1 (SMG1 nonsense mediated mRNA decay associated PI3K related kinase)
- TOB1 (transducer of ERBB2, 1)
- ITGA2 (integrin subunit alpha 2)
- MACF1 (microtubule actin crosslinking factor 1)
- SPTBN1 (spectrin beta, non-erythrocytic 1)
- SEMA4B (semaphorin 4B)
- L1CAM (L1 cell adhesion molecule)
- SMG5 (SMG5 nonsense mediated mRNA decay factor)
- CCNL1 (cyclin L1)
- BCLAF1 (BCL2 associated transcription factor 1)
- HGS (hepatocyte growth factor-regulated tyrosine kinase substrate)
- EIF4H (eukaryotic translation initiation factor 4H)

Decreased expression (100):
- DDX1 (DEAD-box helicase 1)
- LSAMP (limbic system associated membrane protein)
- NALF1 (NALCN channel auxiliary factor 1)
- NRG1 (neuregulin 1)
- SYT1 (synaptotagmin 1)
- RBMS3 (RNA binding motif single stranded interacting protein 3)
- VCL (vinculin)
- LINGO2 (leucine rich repeat and Ig domain containing 2)
- HSP90B1 (heat shock protein 90 beta family member 1)
- LRFN5 (leucine rich repeat and fibronectin type III domain containing 5)
- HSPA5 (heat shock protein family A (Hsp70) member 5)
- PTPRD (protein tyrosine phosphatase receptor type D)
- PCDH9 (protocadherin 9)
- ZSWIM6 (zinc finger SWIM-type containing 6)
- NCAM2 (neural cell adhesion molecule 2)
- HSP90AA1 (heat shock protein 90 alpha family class A member 1)
- TCF7L2 (transcription factor 7 like 2)
- EXT1 (exostosin glycosyltransferase 1)
- ZNF804A (zinc finger protein 804A)
- THSD4 (thrombospondin type 1 domain containing 4)
- NREP (neuronal regeneration related protein)
- MEIS2 (Meis homeobox 2)
- CACNA2D1 (calcium voltage-gated channel auxiliary subunit alpha2delta 1)
- TRIB2 (tribbles pseudokinase 2)
- FMN1 (formin 1)
- SOS1 (SOS Ras/Rac guanine nucleotide exchange factor 1)
- UNC5C (unc-5 netrin receptor C)
- CADM2 (cell adhesion molecule 2)
- MBD5 (methyl-CpG binding domain protein 5)
- CPED1 (cadherin like and PC-esterase domain containing 1)
- RPS24 (ribosomal protein S24)
- IMMP2L (inner mitochondrial membrane peptidase subunit 2)
- PBX1 (PBX homeobox 1)
- AHNAK (AHNAK nucleoprotein)
- PRKCA (protein kinase C alpha)
- PLEKHA5 (pleckstrin homology domain containing A5)
- COL3A1 (collagen type III alpha 1 chain)
- BPTF (bromodomain PHD finger transcription factor)
- BCAS3 (BCAS3 microtubule associated cell migration factor)
- BMPR2 (bone morphogenetic protein receptor type 2)
- GAPDH (glyceraldehyde-3-phosphate dehydrogenase)
- CDH10 (cadherin 10)
- COL4A5 (collagen type IV alpha 5 chain)
- TPST1 (tyrosylprotein sulfotransferase 1)
- PTPRG (protein tyrosine phosphatase receptor type G)
- KCNQ5 (potassium voltage-gated channel subfamily Q member 5)
- DTNA (dystrobrevin alpha)
- DLC1 (DLC1 Rho GTPase activating protein)
- CACNB2 (calcium voltage-gated channel auxiliary subunit beta 2)
- RPL35A (ribosomal protein L35a)
- EFNA5 (ephrin A5)
- MED13 (mediator complex subunit 13)
- EXOC4 (exocyst complex component 4)
- SCN9A (sodium voltage-gated channel alpha subunit 9)
- HNRNPA2B1 (heterogeneous nuclear ribonucleoprotein A2/B1)
- IGF1R (insulin like growth factor 1 receptor)
- ZBTB20 (zinc finger and BTB domain containing 20)
- ARID1B (AT-rich interaction domain 1B)
- PTK2 (protein tyrosine kinase 2)
- ADGRG6 (adhesion G protein-coupled receptor G6)
- ASCC3 (activating signal cointegrator 1 complex subunit 3)
- MAPK10 (mitogen-activated protein kinase 10)
- RALYL (RALY RNA binding protein like)
- DACH2 (dachshund family transcription factor 2)
- PLCB1 (phospholipase C beta 1)
- CNTN4 (contactin 4)
- LRBA (LPS responsive beige-like anchor protein)
- CUX1 (cut like homeobox 1)
- TRPS1 (transcriptional repressor GATA binding 1)
- PTPN13 (protein tyrosine phosphatase non-receptor type 13)
- NF1 (neurofibromin 1)
- NPAS2 (neuronal PAS domain protein 2)
- ROBO1 (roundabout guidance receptor 1)
- SLC38A2 (solute carrier family 38 member 2)
- GATA3 (GATA binding protein 3)
- FOXP1 (forkhead box P1)
- NUCKS1 (nuclear casein kinase and cyclin dependent kinase substrate 1)
- IL1RAPL1 (interleukin 1 receptor accessory protein like 1)
- HNRNPC (heterogeneous nuclear ribonucleoprotein C)
- LGR5 (leucine rich repeat containing G protein-coupled receptor 5)
- MAP3K2 (mitogen-activated protein kinase kinase kinase 2)
- TPM1 (tropomyosin 1)
- B3GALT1 (beta-1,3-galactosyltransferase 1)
- KLHL13 (kelch like family member 13)
- ARHGAP24 (Rho GTPase activating protein 24)
- NFIB (nuclear factor I B)
- SDK1 (sidekick cell adhesion molecule 1)
- PRKG1 (protein kinase cGMP-dependent 1)
- NPAS3 (neuronal PAS domain protein 3)
- TMTC2 (transmembrane O-mannosyltransferase targeting cadherins 2)
- PDZRN3 (PDZ domain containing ring finger 3)
- ITPR2 (inositol 1,4,5-trisphosphate receptor type 2)
- TEAD1 (TEA domain transcription factor 1)
- PDIA3 (protein disulfide isomerase family A member 3)
- ASPH (aspartate beta-hydroxylase)
- FRMD4A (FERM domain containing 4A)
- SLC8A1 (solute carrier family 8 member A1)
- RPLP0 (ribosomal protein lateral stalk subunit P0)
- HAND2 (heart and neural crest derivatives expressed 2)
- MKLN1 (muskelin 1)
